INAVA
Homo sapiens, CM4AI KOLF21J CRISPRi Gene Perturbation Atlas, Harmonizome

Up-regulated genes (228):
LY96, AKNAD1, DEFB107B, C1orf202, DESI1, WARS2, SLC34A2, CDH17, DUSP29, SNAI2, PLB1, PLVAP, CTXND1, PKD1L1, OR52N4, DRC1, PLPP1, ALOXE3, LRIT3, RNF213, PCDHGB4, CPXM1, CRYGN, MRLN, CLEC4D,
TSPAN19, P2RY13, ESCO2, LHB, PRR19, DNAAF1, BSND, TBC1D3B, MRPS18B, CCDC27, PIWIL1, RABIF, CDKN2B, GABRR3, MRPS6, SPATA9, CD226, ABCA9, ABHD8, C1orf87, ADGRF5, TBC1D9B, TEKT5, CLRN2, ADGRE3,
DHRS9, HCRT, SCN2B, LTF, GFI1, XYLT1, NXPE2, MYO7A, TMPRSS12, NPHP1, OXER1, SIGLEC7, GBA3, GSC, PCDH15, HKDC1, PLA2G12A, IFNK, CAGE1, BICD1, NBDY, SMIM17, IGIP, ITGA8, C8orf89,
INHBC, GHSR, GJB2, C19orf25, DIAPH1, KCNA1, APOB, NLRP6, CHST12, CCNT1, OSR2, PCGF3, ITGB2, GABRA4, TWIST1, CASQ1, EVPLL, CATSPERD, PTPRQ, MTHFS, AVPR1B, IRF8, IRF4, TMEM233, DMBX1,
TLE5, PTPRS, CYP4A22, WFDC13, TCP1, MAP3K19, ADH1B, MC2R, SRD5A2, ETV2, AANAT, KIAA1210, SQOR, MAPRE1, P2RX2, KCTD4, NUP133, GPHRA, TBX1, HGD, CAPSL, AMN, CHRNA10, SFXN1, URI1,
ALOX15B, IHO1, RPLP2, IRGQ, PRSS33, OR51M1, OSBPL2, TLR8, SIM2, SPMAP1, FRK, PPP2R3A, IL17RE, RAPSN, OR52E5, ADAMTS19, MPHOSPH10, CRAMP1, HSD3B7, TEAD1, SIX6, SLC35G6, PCDH8, HES5, CTAGE1,
STAM2, SPAAR, NHSL3, ZNF596, OR52K1, IZUMO1, GUCA1C, PGBDF, GOLGA7B, PDE6A, TGM1, PDIA2, OR2Z1, SPATA46, POTEF, SLAMF1, OR56B1, SLC46A3, IMPG2, BTBD19, SLC2A2, SIX3, FNDC9, CD9, PRSS55,
FTSJ3, ANXA10, FGF16, ZNF467, ZNF121, COPZ2, SLC27A4, CARNS1, B4GALT3, DEPDC7, MSX1, TMEM72, MAPK8IP1, ENTHD1, PVALEF, MPIG6B, DRC8, DNASE2B, H1-6, DLL4, SPATA45, TLR7, TFEC, CCR3, C9orf78,
SLC10A4, LRRC4, SPP2, RAB11A, LAIR1, HORMAD1, ELOVL3, RNASE7, AQP10, URAD, SSBP3, ANXA8, DES, PKDREJ, GALNT15, WNT9A, CCL15, CCL22, PCDHB9, CALML6, TFPI, CD6, CAPN14, EPB42, CAMK2A,
TSKU, LMX1B, TCN1
